Set: GSE210580_0_v_7_rag2_mouse
Species: Mus musculus (genes given as human orthologs)
Database: Harmonizome dataset RummaGEO Gene Perturbation Signatures
Description: opc control pair cerebral cortex rag2 sex male vs oligodendrocyte ko pair cerebral cortex rag2 / sex (RummaGEO, )
Study: GSE210580
Link: https://rummageo.com/term-search?q=GSE210580
Set type: gene perturbation
Association: gene-gene perturbation associations by differential expression of genes across RNA-seq samples from NCBI GEO
Measurement: gene expression by RNA-seq

Increased expression (116):
- ABCA2 (ATP binding cassette subfamily A member 2)
- AKTIP (AKT interacting protein)
- ANK2 (ankyrin 2)
- ANKRD40 (ankyrin repeat domain 40)
- ANLN (anillin, actin binding protein)
- APBB2 (amyloid beta precursor protein binding family B member 2)
- APLP1 (amyloid beta precursor like protein 1)
- APP (amyloid beta precursor protein)
- ARAP2 (ArfGAP with RhoGAP domain, ankyrin repeat and PH domain 2)
- ATP1B3 (ATPase Na+/K+ transporting subunit beta 3)
- ATP8A1 (ATPase phospholipid transporting 8A1)
- BIN1 (bridging integrator 1)
- CCP110 (centriolar coiled-coil protein 110)
- CLIC4 (CLIC family member 4)
- CNP (2',3'-cyclic nucleotide 3' phosphodiesterase)
- COX8A (cytochrome c oxidase subunit 8A)
- CSRP1 (cysteine and glycine rich protein 1)
- DENND5A (DENN domain containing 5A)
- DESI1 (desumoylating isopeptidase 1)
- DLG1 (discs large MAGUK scaffold protein 1)
- DPYSL2 (dihydropyrimidinase like 2)
- DST (dystonin)
- DYNC1LI2 (dynein cytoplasmic 1 light intermediate chain 2)
- EID1 (EP300 interacting inhibitor of differentiation 1)
- ENPP2 (ectonucleotide pyrophosphatase/phosphodiesterase 2)
- ENPP4 (ectonucleotide pyrophosphatase/phosphodiesterase 4)
- EPB41L3 (erythrocyte membrane protein band 4.1 like 3)
- EPS15 (epidermal growth factor receptor pathway substrate 15)
- ERBIN (erbb2 interacting protein)
- EVI2A (ecotropic viral integration site 2A)
- FGF1 (fibroblast growth factor 1)
- FNBP1 (formin binding protein 1)
- FOXN3 (forkhead box N3)
- GALNT5 (polypeptide N-acetylgalactosaminyltransferase 5)
- GATM (glycine amidinotransferase)
- GJB1 (gap junction protein beta 1)
- GLUL (glutamate-ammonia ligase)
- HIPK2 (homeodomain interacting protein kinase 2)
- IL33 (interleukin 33)
- KCNA1 (potassium voltage-gated channel subfamily A member 1)
- KIF13B (kinesin family member 13B)
- KIF1A (kinesin family member 1A)
- KIF1B (kinesin family member 1B)
- KIF21A (kinesin family member 21A)
- KIF5A (kinesin family member 5A)
- KIF5B (kinesin family member 5B)
- KIF5C (kinesin family member 5C)
- KLF13 (KLF transcription factor 13)
- KLHL2 (kelch like family member 2)
- LPAR1 (lysophosphatidic acid receptor 1)
- MAP4 (microtubule associated protein 4)
- MAPK8IP1 (mitogen-activated protein kinase 8 interacting protein 1)
- MAPT (microtubule associated protein tau)
- MAST4 (microtubule associated serine/threonine kinase family member 4)
- MBNL2 (muscleblind like splicing regulator 2)
- MYO6 (myosin VI)
- MYRF (myelin regulatory factor)
- NRBP2 (nuclear receptor binding protein 2)
- OTUD7B (OTU deubiquitinase 7B)
- OXSR1 (oxidative stress responsive kinase 1)
- PACS2 (phosphofurin acidic cluster sorting protein 2)
- PDLIM2 (PDZ and LIM domain 2)
- PEX5L (peroxisomal biogenesis factor 5 like)
- PIP4K2A (phosphatidylinositol-5-phosphate 4-kinase type 2 alpha)
- PKP4 (plakophilin 4)
- PLEKHA1 (pleckstrin homology domain containing A1)
- PLEKHB1 (pleckstrin homology domain containing B1)
- PLS1 (plastin 1)
- POGK (pogo transposable element derived with KRAB domain)
- PPP1R16B (protein phosphatase 1 regulatory subunit 16B)
- PPP2R2C (protein phosphatase 2 regulatory subunit Bgamma)
- PRR18 (proline rich 18)
- PTPN11 (protein tyrosine phosphatase non-receptor type 11)
- PTPRD (protein tyrosine phosphatase receptor type D)
- QDPR (quinoid dihydropteridine reductase)
- RAPGEF4 (Rap guanine nucleotide exchange factor 4)
- RHOG (ras homolog family member G)
- RIMS1 (regulating synaptic membrane exocytosis 1)
- RNF13 (ring finger protein 13)
- RPL31 (ribosomal protein L31)
- RPS21 (ribosomal protein S21)
- RPS29 (ribosomal protein S29)
- RPS3 (ribosomal protein S3)
- RTN4 (reticulon 4)
- SAMD4A (sterile alpha motif domain containing 4A)
- SECISBP2L (SECIS binding protein 2 like)
- SHTN1 (shootin 1)
- SLC12A2 (solute carrier family 12 member 2)
- SLC24A2 (solute carrier family 24 member 2)
- SORT1 (sortilin 1)
- SPART (spartin)
- SPOCK1 (SPARC (osteonectin), cwcv and kazal like domains proteoglycan 1)
- SPTBN1 (spectrin beta, non-erythrocytic 1)
- SRCIN1 (SRC kinase signaling inhibitor 1)
- ST18 (ST18 C2H2C-type zinc finger transcription factor)
- STMN1 (stathmin 1)
- STMN2 (stathmin 2)
- STRN (striatin)
- SV2A (synaptic vesicle glycoprotein 2A)
- TAF13 (TATA-box binding protein associated factor 13)
- TMEM151A (transmembrane protein 151A)
- TMEM278 (transmembrane protein 278)
- TP53INP2 (tumor protein p53 inducible nuclear protein 2)
- TPD52 (tumor protein D52)
- TPPP (tubulin polymerization promoting protein)
- TRPT1 (tRNA phosphotransferase 1)
- TSPAN2 (tetraspanin 2)
- TTLL7 (tubulin tyrosine ligase like 7)
- TUBB4A (tubulin beta 4A class IVa)
- TULP4 (TUB like protein 4)
- WNK1 (WNK lysine deficient protein kinase 1)
- YPEL2 (yippee like 2)
- YWHAQ (tyrosine 3-monooxygenase/tryptophan 5-monooxygenase activation protein theta)
- ZDHHC9 (zDHHC palmitoyltransferase 9)
- ZEB2 (zinc finger E-box binding homeobox 2)
- ZNF664 (zinc finger protein 664)

Decreased expression (1430):
ABCA1 ABHD2 ABHD6 ABLIM3 ABRACL ABTB2 ACACB ACADSB ACAN ACAP3 ACHE ACKR3 ACOT12 ACP2 ADAM12 ADAMTS10 ADAMTS5 ADAMTS9 ADARB2 ADCYAP1R1 ADGRG1 ADGRL3 ADGRL4 ADGRV1 ADM
ADORA1 ADORA2B AFAP1L2 AGBL2 AGO4 AGPAT2 AGPAT5 AGRN AGT ALCAM ALDH1A2 ALG10 ALK ALPL ALS2CL AMACR AMFR AMOTL1 AMOTL2 AMPD3 AMZ1 ANAPC7 ANGPTL1 ANKMY2 ANKRD54
ANKRD6 ANO1 ANO10 ANO2 ANO5 ANXA2 ANXA6 AP1S2 APCDD1 APEX1 API5 APMAP APOE APOLD1 APPL2 APRT AQP5 ARHGAP24 ARHGAP31 ARHGEF26 ARHGEF39 ARHGEF4 ARHGEF40 ARID4A ARL2BP
ARL4A ARL4C ARMCX4 ARPIN ARSB ART3 ASAP2 ASB2 ASCL1 ASIC1 ASIC4 ASPG ASPM ASRGL1 ASTN1 ASTN2 ATCAY ATP1B2 ATP6V0E1 ATP7B AURKA AURKB AVIL AXL B3GAT1
B3GAT2 B3GLCT B3GNT5 B3GNT7 BAG2 BAK1 BAMBI BCAM BCAN BCAT1 BCKDHB BCL6B BCS1L BEX4 BGN BHLHE40 BMP2 BMP7 BMPER BMPR1B BRICD5 BRINP1 BRINP2 BRINP3 BSG
BTBD18 BTBD7 BTD BUB1 C11orf24 C12orf56 C13orf42 C16orf89 C17orf58 C19orf67 C1orf52 C1QL1 C1QL2 C1QTNF2 C1QTNF6 C2orf72 C6orf47 C8orf88 C9orf40 C9orf72 CACFD1 CACNA1C CACNG4 CALCRL CALD1
CALML4 CALU CARMIL1 CASK CASKIN1 CASKIN2 CASP2 CASP7 CASP9 CASQ2 CAV1 CAV2 CC2D2A CCDC137 CCDC177 CCDC184 CCDC186 CCDC190 CCDC28B CCDC69 CCDC85B CCDC88C CCM2L CCN1 CCN6
CCND1 CCND3 CCNK CCR4 CCR7 CCT3 CD151 CD1D CD276 CDC25A CDC42EP4 CDC42EP5 CDC6 CDCA2 CDCA3 CDCA7L CDH13 CDH24 CDH5 CDH6 CDIPT CDK20 CDKN2B CDO1 CEP55
CEP63 CEP76 CERS1 CFAP47 CFAP69 CFAP97D2 CHADL CHEK1 CHI3L1 CHIC2 CHL1 CHRNA4 CHST11 CHST15 CHST2 CHST5 CHST7 CHSY1 CIAO2A CILP2 CIMAP1D CIMIP2A CIRSR CITED1 CKB
CLDN10 CLDN12 CLEC14A CLSTN1 CLU CLXN CLYBL CMTM4 CNMD CNN1 CNN3 CNNM3 CNOT10 CNTN1 CNTNAP4 COG3 COL11A2 COL12A1 COL18A1 COL1A1 COL1A2 COL3A1 COL4A4 COL4A5 COL5A3
COL7A1 COL9A2 COPB2 CP CPNE2 CPNE8 CPQ CPSF1 CPT1A CPXM1 CRB3 CREG2 CRELD2 CRISPLD2 CROT CRTAP CRTC3 CSMD2 CSMD3 CSNK2A2 CSPG4 CSPG5 CTDSP2 CTNND2 CTSF
CUEDC1 CXADR CYBRD1 CYC1 CYP1B1 CYP26B1 CYP4V2 CYP7B1 CYREN CYSLTR2 CYYR1 DAG1 DBP DCAF15 DCAKD DCC DCHS1 DCLK2 DCN DDAH1 DDHD1 DDOST DDR2 DDX18 DDX19B
DDX28 DDX43 DENND3 DEPDC1 DEPP1 DES DGKA DHRS11 DHRS13 DHX57 DIO2 DIPK1C DISP3 DLD DLG5 DMC1 DMRTA1 DMRTA2 DNAH11 DNAH5 DNAJC17 DNER DNMT1 DOCK11 DOK2
DPF1 DPP6 DPY19L3 DPYD DPYSL3 DRC9 DSCAM DTX2 DUS2 DUSP5 DUSP9 DYRK3 EARS2 EBPL ECE1 ECRG4 EDEM3 EDN3 EDNRB EDRF1 EHD3 ELFN2 ELP4 EMD EMID1
EML4 EMP2 ENHO ENKUR ENPEP ENTPD6 EOGT EPAS1 EPB41 EPB41L4A EPB41L5 EPDR1 EPN2 EPS8 EPS8L1 ERAP1 ERGIC1 ERH ERI2 ERLN ESRRB ETV4 ETV5 EVA1B EVI5
EVI5L EXOC4 EXT1 EYA1 F2R FAAP20 FABP7 FADS2 FAF2 FAM114A1 FAM167A FAM174B FAM174C FAM180A FAM181B FAM227A FAM241B FAM24A FARP1 FAT1 FAT4 FBLL1 FBLN1 FBLN7 FBXO17
FBXO3 FBXO33 FBXO42 FBXO47 FBXO5 FCHSD2 FGD1 FGF11 FGFR1 FGL2 FH FHIP1A FHIT FHL2 FIBCD1 FIG4 FIP1L1 FLNA FLRT1 FLT3LG FNDC1 FNDC3A FNDC4 FOXC1 FOXF1
FOXG1 FREM1 FRMD6 FRMD7 FRMPD1 FRY FRZB FSTL4 FSTL5 FXYD6 FZD1 FZD2 FZD9 G0S2 G2E3 GAA GABPA GABRA3 GABRB3 GABRE GABRG1 GAL3ST3 GALK2 GALNS GALNT10
GALNT13 GALNT2 GALNT3 GAS1 GDPD2 GFPT1 GFPT2 GFRA1 GGH GGN GGT1 GLB1 GLDC GLIS1 GLUD1 GM2A GMDS GMNN GNG14 GNG3 GNRH1 GOLGA1 GOLM2 GON7 GORAB
GPAT3 GPC5 GPC6 GPCPD1 GPHRA GPLD1 GPM6A GPNMB GPR173 GPR180 GPR19 GPR37L1 GPRASP1 GPRASP3 GPSM2 GPT2 GPX7 GPX8 GRIA2 GRIA3 GRIA4 GRID2 GRID2IP GRIK1 GRIK3
GRIN2D GRIN3A GRINA GRPR GSG1L GSR GSTT1 GSX1 GTF3C4 GTSE1 H2AZ1 H2AZ2 H3C13 HACD3 HADHB HAP1 HAPLN1 HAPLN3 HAS2 HAUS2 HAUS4 HBEGF HCN4 HCRTR1 HEATR6
HEBP2 HECTD2 HEMK1 HES6 HEXIM1 HEY2 HFM1 HIBCH HIC1 HJURP HLF HMBS HMGB2 HMGCR HNF1A HNRNPA0 HNRNPK HNRNPLL HRH1 HSD11B1 HSD17B12 HSD17B4 HSF2 HSPG2 HTR6
HUNK IBA57 IFITM10 IFNAR1 IFTAP IGDCC3 IGDCC4 IGF2 IGFBP2 IGLON5 IGSF10 IGSF21 IGSF9 IKZF4 IL15 IL17RD IMPA2 IMPDH2 ING3 INHBB INIP INKA2 INMT INPP4B INSYN2A
INTS10 INTS4 IPO4 IRAK1BP1 IRF1 IRF2BP1 IRX1 IRX6 ISLR ISOC1 ITGA2B ITGA3 ITGA8 ITGA9 ITGAV ITGB8 ITIH5 ITM2A ITM2C ITPKB ITPR2 JAM2 JAZF1 JUN KANK1
KANK2 KATNB1 KCND2 KCND3 KCNH8 KCNIP3 KCNJ16 KCNK1 KCNN1 KCNN3 KCTD15 KDM1A KDM5A KIAA1549 KIAA1755 KIF11 KIF18B KIF7 KIRREL1 KLC3 KLC4 KLF12 KLF2 KLHDC10 KLHDC2
KLHL13 KLHL5 KLHL7 KLK13 KLK9 KPTN KY LAMA1 LAMA4 LAMC1 LAMC3 LAMTOR3 LAPTM4A LAT LBH LCLAT1 LDHA LEPR LGR5 LHFPL3 LIG1 LIMA1 LIMD1 LIN37 LINGO3
LINS1 LIX1L LMCD1 LMNB1 LNX1 LORICRIN LOX LOXL1 LOXL3 LPCAT1 LRATD2 LRFN3 LRP1 LRP3 LRPAP1 LRRC18 LRRC19 LRRC41 LRRC4B LRRC4C LRRK1 LRRN2 LRRN3 LRRTM1 LRRTM2
LRRTM3 LRRTM4 LSAMP LSM10 LSM3 LTBP1 LTBP4 LUM LURAP1L LUZP2 MACROH2A2 MAFK MAGED1 MAGED2 MAGEE2 MAGOHB MAML2 MANEAL MAP3K1 MAP3K2 MAP3K7CL MARCHF6 MARCHF9 MARCKSL1 MASP1
MC5R MCM6 MDK ME1 ME3 MED12L MED18 MED9 MEGF11 MEIS3 MELK MEOX1 METTL18 MEX3A MFAP2 MFAP4 MFGE8 MFRP MFSD2A MGAT5B MICAL1 MICALL2 MIDN MINAR2 MIP
MKI67 MLF1 MMD2 MMP14 MMP15 MMP16 MMP2 MMP21 MMP23B MOB3C MOK MPG MPP1 MPP4 MRGPRE MRO MRPL16 MRPL18 MRPL32 MRPS2 MSANTD1 MSANTD3 MSI1 MSX1 MTARC2
MTCH2 MTHFD2L MTMR3 MTRR MTSS1 MTSS2 MUC6 MUSK MXD3 MYADM MYL9 MYO10 MYORG NAGA NALCN NANS NAP1L5 NASP NAV1 NAXD NBL1 NCALD NCAN NCEH1 NCF4
NCKAP1 NCKAP5 NDFIP1 NEBL NECTIN2 NECTIN3 NEK2 NEK3 NEK8 NELFA NELFB NETO2 NEU4 NFATC1 NFATC2 NFXL1 NGB NHSL3 NICOL1 NKAIN3 NKAIN4 NLGN1 NLGN2 NLGN3 NME3
NME4 NMNAT2 NNAT NOB1 NOG NONO NOP58 NOSTRIN NOTCH1 NOTCH3 NOVA1 NOXO1 NPAS1 NPDC1 NPHP3 NPM3 NPR2 NR1D1 NR1D2 NR2E1 NR2F2 NR4A1 NRARP NRXN1 NRXN2
NSG1 NSUN4 NSUN7 NT5C NT5C2 NTN1 NTN4 NTRK2 NTRK3 NUBP1 NUDT21 NUP107 NUP205 NUP210 NUPR1 NXPH1 NXT1 NYNRIN OAZ1 OBSL1 ODC1 OGFR OIP5 OLFM2 OLFML2A
OLIG2 OPHN1 OPLAH OPN1SW ORAI1 ORMDL3 OS9 OSCP1 OSGIN1 OSGIN2 OSMR OTOS OXA1L P2RX7 P2RY1 P3H3 PACC1 PACS1 PAK1IP1 PALLD PAPPA PARD3B PARD6G PARP1 PARP12
PARPBP PARS2 PBK PBX4 PCDH10 PCDH15 PCDH17 PCDH20 PCDHA10 PCDHA2 PCDHA3 PCDHB2 PCDHGA11 PCDHGA4 PCDHGB1 PCDHGC3 PCGF1 PCMTD2 PCOLCE PDE3A PDE6B PDGFRA PDGFRB PDLIM5 PDPN
PDZD2 PDZRN4 PER2 PER3 PEX11A PGCKA1 PGP PHAF1 PHAX PHETA1 PHF13 PHF14 PHF19 PHF7 PHKG1 PHLDA1 PHLDB2 PHPT1 PI4K2A PI4KB PID1 PIDD1 PIERCE1 PIGO PIGS
PIGV PIK3IP1 PKDCC PKIA PKMYT1 PLA1A PLA2G7 PLAC9 PLCB3 PLCD1 PLCE1 PLEKHA2 PLK1 PLK2 PLLP PLPP3 PLPP4 PLPP5 PLPPR1 PLPPR5 PLRG1 PLSCR4 PLXNA3 PLXNC1 PM20D2
PNCK PNISR PNLIP PNMA1 PNPT1 PODXL2 POGZ POLG POP5 POP7 POPDC1 POU3F2 POU6F1 PPA1 PPA2 PPFIBP1 PPM1D PPP1R14C PPP2R1A PPP2R5D PPP3R2 PPP4R4 PPT1 PQBP1 PRDX2
PREX1 PRKAB1 PRKAB2 PRKG2 PRKRA PROKR1 PROS1 PROSER1 PROZ PRPF38A PRR36 PRRT4 PRRX1 PRSS23 PRSS36 PRXL2A PSD2 PSMB5 PSMB8 PSMC3IP PSMG2 PSTPIP1 PTDSS2 PTGFRN PTGIS
PTH1R PTK7 PTN PTPN12 PTPN14 PTPN21 PTPRE PTPRR PTPRS PTPRT PTPRZ1 PTTG1IP PUS1 PUS7L PWWP3B PXDC1 PYGO1 QPCT QTRT2 RAB11A RAB12 RAB19 RAB34 RABL2B RALGPS2
RAMP1 RAP1GAP RAP2B RARA RARRES2 RARS1 RASA2 RASIP1 RASL11A RASL12 RBBP8 RBM11 RBPJL RBPMS2 RCN1 RCN2 RECQL4 REEP2 RERG REST RETSAT REV3L REXO1 RFC3 RFX4
RGCC RGS9 RHBDD3 RHCG RHOBTB1 RHOD RIC3 RIMKLB RIPK2 RLBP1 RMDN2 RNF144A RNF144B RNF168 RNF182 RNF40 ROBO1 ROBO4 ROPN1L ROR1 RPRM RPS27A RPS6KA6 RRAGD RSPH14
RSPH4A RTP4 RXRA RXRG S100A1 S100A16 S100A3 S1PR1 S1PR2 SALL2 SAP30 SAPCD1 SAPCD2 SAR1B SASH1 SBF2 SCEL SCFD2 SCML2 SCN3A SCRG1 SCYL2 SDC2 SDC3 SDF2
SDK1 SDR42E1 SEC11A SEC24C SEMA3D SEMA4B SEMA5B SERPINE1 SERPINE2 SERPINF1 SERPINH1 SERTAD3 SESN1 SETBP1 SEZ6 SEZ6L SGPP1 SH3BP4 SH3D19 SH3PXD2B SHC2 SHC4 SHD SHF SHISA6
SHISA7 SHISA9 SIN3A SLC12A4 SLC12A9 SLC13A5 SLC14A1 SLC14A2 SLC16A11 SLC16A14 SLC16A2 SLC16A9 SLC19A3 SLC1A1 SLC1A3 SLC1A4 SLC1A6 SLC22A17 SLC22A4 SLC25A20 SLC26A5 SLC27A6 SLC29A4 SLC2A12 SLC2A3
SLC30A1 SLC30A5 SLC35A1 SLC35D1 SLC35F1 SLC38A3 SLC39A11 SLC3A2 SLC46A3 SLC5A7 SLC61A1 SLC6A1 SLC6A19 SLC6A20 SLC7A1 SLC7A10 SLC7A5 SLC9A1 SLC9D1 SLCO1B3 SLCO5A1 SLITRK1 SLITRK2 SLITRK5 SMC2
SMC5 SMIM32 SMIM45 SMOC1 SMPDL3A SNAPC2 SNCAIP SNW1 SNX14 SNX25 SOCS3 SORCS1 SOSTDC1 SOX2 SOX21 SOX3 SOX4 SOX5 SOX6 SP5 SPARCL1 SPATA33 SPC25 SPCS2 SPEF1
SPIRE2 SPMIP2 SPON1 SPRED3 SPRY1 SPRY4 SPSB4 SREK1 SRPX SRPX2 SRSF10 SRSF3 ST8SIA1 STAC3 STAR STARD9 STAT5B STEAP2 STEAP3 STK16 STK26 STK32A STK33 STK38 STOM
STOML1 STRIP1 STT3B STX5 STYXL1 SULF1 SULF2 SUSD5 SUV39H1 SVIL SYBU SYCE2 SYDE1 SYNE2 SYT12 SYT14 SYT16 TAC1 TACC2 TAFA4 TAGLN2 TAP1 TBC1D12 TBCC TBX15
TBX3 TBX6 TBXA2R TCEAL8 TCERG1 TCERG1L TCF19 TDG TDP1 TDRD7 TEAD3 TEK TEKT1 TERB1 TESMIN TEX11 TEX15 TGFA TGFB1I1 TGFB2 THAP3 THAP4 THOP1 THUMPD2 TIGD2
TIMP3 TIMP4 TLCD1 TLCD5 TLE6 TLR3 TLR5 TM9SF4 TMEM100 TMEM101 TMEM11 TMEM129 TMEM132B TMEM132E TMEM145 TMEM158 TMEM17 TMEM176A TMEM176B TMEM179 TMEM200A TMEM222 TMEM231 TMEM254 TMEM255A
TMEM255B TMEM35A TMEM40 TMEM45A TMEM47 TMEM63B TMEM86A TMIE TMPRSS6 TMX1 TMX2 TMX4 TNC TNFAIP1 TNFRSF11B TNFRSF19 TNFSF9 TNPO1 TNRC18 TNS1-AS1 TOP2A TOR1AIP2 TOR2A TOR3A TOX3
TP53 TP53RK TRAF3 TRAF4 TRAM1L1 TRIB1 TRIB2 TRIL TRIM62 TRIM65 TRIM67 TRIO TRIP4 TRNAU1AP TROAP TSC22D1 TSKU TSNAXIP1 TSPAN12 TSPAN13 TSPAN3 TSPAN7 TSTD1 TTC34 TTYH1
TTYH3 TUB TUBB2A TYMS TYW5 UACA UBR7 UGDH UHRF1 UHRF2 UNC119 UPP1 USP10 USP2 USP24 USP27X USP4 USP47 USP51 USP53 UTP25 VAMP4 VANGL2 VASH2 VCAN
VEGFA VIM VIPR2 VPS26B VPS26C VPS37D VPS45 VSIG10 VSIG10L VSTM2B VSTM4 VTN VWA2 VWC2 VWF VXN WDR6 WHAMM WNT4 WNT7A WNT7B XKR5 XKR8 XPR1 XYLT1
YPEL4 ZC3H11A ZC3HAV1 ZC3HAV1L ZCCHC24 ZDHHC2 ZEB1 ZFP36L1 ZFP36L2 ZFPM2 ZFTA ZMPSTE24 ZNF202 ZNF219 ZNF235 ZNF317 ZNF319 ZNF423 ZNF462 ZNF488 ZNF521 ZNF608 ZNF660 ZNF667 ZNF827
ZNHIT6 ZSCAN18 ZSCAN26 ZSWIM5 ZXDC
